Organism: Homo sapiens
Source: Enrichr library LINCS L1000 Chem Pert Consensus Sigs
Set type: genes differentially expressed after treatment with a drug or compound
Resource: https://maayanlab.cloud/sigcom-lincs/#/Download

Up-regulated or higher (242):
ABAT, ABCA8, ACTA1, ACTN2, ACTR3B, ADAMTS3, AKR1B10, ALDH1A3, ALDH3A1, ALG8, AMD1, ANO3, AP1S2, APEX1, ARPP19, ATAD2, ATP1A2, ATP6V1D, ATXN1, AUTS2, AZGP1, BEX1, CA11, CA2, CALML5,
CAP2, CCDC86, CCKBR, CCNA2, CCNB1, CCNB2, CCND2, CD36, CD52, CD69, CD93, CDC25B, CDC42, CDC42SE1, CDKN2C, CHMP4A, CHRDL1, CIAPIN1, CKM, CLIC1, CLNS1A, COCH, COL4A5, COLEC12, COMMD10,
CRYAB, CTNNB1, CTNND1, CUL1, CX3CR1, CXCL12, CYTL1, DCTPP1, DDX3Y, DEPTOR, DES, DIMT1, DMD, DNM1L, DPP4, DSP, ECD, EIF1AY, EIF5, EMC8, EMP2, ENPP2, EXOSC4, FCER1A, FGF13,
FGL2, FHL1, FOXA1, GAL, GALC, GASK1B, GIMAP6, GINS2, GJA1, GPC3, GPR88, GPX3, GRB14, GRIA2, GTF2A2, GUCY1A1, HEATR3, HEY1, HOPX, HSPA14, HSPA8, HSPB7, IFITM1, IFITM3, IFRD1,
IFRD2, ILF2, INTS3, IQGAP2, ITGB7, JUNB, KCTD14, KDM5D, KIF20A, KLF4, KLHL41, KLK5, KRT16, LAMB1, LAT2, LEPR, LGALS2, LMNB1, LPAR6, LSM2, LXN, LY86, MAF, MAP3K8, MB,
MCM6, MED21, MELK, MEX3D, MN1, MPHOSPH6, MRPL16, MRPL9, MRPS35, MRPS7, MTERF3, MYBPC1, MYCBP, MYH3, MYL1, MYL2, MYOT, NAMPT, NDUFAF4, NEDD8, NEK7, NID1, NIP7, NME4, NRGN,
NRP1, NT5DC2, NUTF2, P3H2, PAK1, PCLAF, PCP4, PDZRN3, PEG3, PIGB, PITPNC1, PITX1, PLA2G12A, PLAGL1, PLK1, PLK2, PLP1, PLSCR3, POGLUT2, POLE2, POLR2I, POLR3K, POSTN, PPIF, PPP1R9A,
PPP2CA, PRAME, PRELID3B, PRKCB, PRUNE2, PTGIS, PTP4A3, PYCARD, RACGAP1, RANBP1, RARRES2, RBP1, REG1A, RELN, RGS1, RIT1, RNASE6, RNH1, RRM1, RTN2, SAMHD1, SAMSN1, SCG5, SCO2, SELENOT,
SLC38A1, SLN, SMPX, SNRNP25, SORBS1, SPON1, SPTSSA, SRP72, SRSF7, STK10, STUB1, SUPV3L1, SYNCRIP, TARBP1, TBC1D31, TBL1X, TFF1, THAP11, THAP12, TNIK, TNNC1, TNNC2, TNNI1, TNNT1, TOM1L1,
TOX3, TPD52L1, TPK1, TPM4, TRMT11, TTN, TUBA4A, TUSC3, UBE2A, UBE2C, UQCRFS1, USP13, USP3, VCAN, WTAP, ZNF106, ZNF185

Down-regulated or lower (246):
MKRN1, KLK10, IPO13, FZD6, SEL1L3, KRT23, RBP4, FUCA1, SHTN1, GPNMB, IFI27, HLA-B, ELANE, CPM, APOD, TNFSF4, TOMM20, SH3YL1, BGN, CD55, CCDC92, MT1HL1, IL11, DHCR24, MYB,
ST13, SGCB, MGST3, HBB, OGDHL, WIPI1, SFXN3, C4BPA, INSIG1, ANXA5, MMP10, SC5D, TMEM63A, NCAN, CSRP1, PCDH17, CYFIP2, MAGEA3, TPSB2, EPX, CTSG, CHMP2A, FN1, COXFA4, JAG1,
DNMBP, HECA, TM4SF1, SUSD4, TEX261, DNASE2, SERPINA1, MT1X, KCNJ2, CXCL9, RNASE3, ATP6V1G1, MAOB, RABAC1, MT1G, PRG2, SLC7A11, MSMO1, TNFRSF21, CCL20, DDX42, ATF3, CYP4B1, COMP, COL9A2,
NBPF10, RPIA, NPIPA1, MNAT1, GOLGA5, BHLHE41, RETREG2, YKT6, ERLIN1, YPEL5, GLG1, BASP1, OLFM4, OSBPL3, AHCYL1, PDGFRL, PMP22, CCN2, ALOX15B, IKZF1, FBP1, ALCAM, FMO3, PLAU, SREBF2,
INSIG2, CALM3, SLC75A1, HMGCS1, IER2, PTN, DDIT4, MECOM, MYH11, GABRP, GPRC5A, TIMP1, TFPI, VTCN1, ADD3, NMRK1, IGFBP2, SLCO1B3, SLC43A3, GRN, STC2, SQSTM1, ANKRD12, CLC, RUNX1,
HGF, AP3S1, ALDH5A1, NDUFB1, CFTR, PVALB, DNAJB2, MS4A3, NGRN, TUT7, MMP9, DSTN, CPS1, PSMB7, CASP7, NMNAT2, ISG15, AKR1A1, RPS27L, PLPP3, KLF13, NTRK2, HERPUD1, MSLN, IGF2BP3,
GPR107, MEIS1, SLC3A2, NT5E, SEMA3C, NFE2L3, VPS28, MT1E, EFR3A, TENT5A, SERPINA3, MAB21L2, ALB, IMPA1, RCAN1, SFRP4, SEC62, GSN, SLC67A1, HAL, RAMP1, DEFA4, TTR, ESR1, SLC20A1,
MCOLN1, MICB, CXADR, WBP2, BPI, STXBP1, SH3BP5, SMC1A, PSMF1, ADIRF, ENTPD4, MYH14, GSPT2, MST1, MT1H, TGFA, PLXNB1, APLP2, LTBP1, MTUS1, OLFM1, DNAJB1, FSD1, CD9, C6,
SMAD3, HS3ST2, PILRB, RAB5B, SLC24A3, MT1F, DNAJC6, MT2A, PTTG1IP, ECM1, GJB1, ABHD6, OS9, BIK, FGFR1, KLHL21, TRIM2, CLTC, ENPP1, PCDH9, UBA1, TM9SF3, SLC22A1, HMOX1, ZW10,
PTPRK, CLU, TJP2, TXNDC9, CRISP3, VAT1, ITGBL1, RRBP1, L1CAM, FEZ1, CFD, CTSB, HSPA6, MBOAT7, CYCS, EPHX1, RPS6KA2, SCD, SDC4, PTPN3, ENO2

Gene set: Seneciphylline
